Organism: Homo sapiens
Source: Harmonizome dataset LINCS L1000 CMAP Chemical Perturbation Consensus Signatures
Set type: small molecule perturbation
Association: gene-small molecule associations by differential expression of gene following small molecule perturbation
Measurement: gene expression by L1000 assay

Increased expression (279):
RPL38, BCL11A, OLA1, RNF208, RPIA, GYPC, TADA2A, RPRM, MAST1, EEF1A1, PCYT2, P2RY2, CALY, GFRA4, TOLLIP, ZNF787, RNASET2, DENND1C, DUS1L, SYN1, SNRPF, CD33, MAP2K2, BMP15, KLK8,
ZNF835, CLN6, SLC17A6, TUBB6, PCSK2, TSPAN32, ACTB, PGAP4, TSPO2, KLK10, HRAS, GH2, MYO15B, SERPINB2, DOK3, TBC1D29P, KLK7, DYSF, RPL36, GNG3, LMTK2, CALB2, BMP7, EDEM2, ART4,
ESRRA, CHRM5, PAK3, SLC47A1, ASCL3, RNF126, CTBP2, FAU, ASRGL1, ADAM19, HMGB1, LSR, ARPC1A, GFRA3, ATOH1, C1orf35, H2AX, ATP5F1D, KISS1, ADISSP, SLC17A4, LAMP5, HSF1, CSH1, CACNG3,
RPLP2, FLT1, TTC22, NOC2L, CHODL, UBE2S, KLC2, ALLC, MYH7B, INPP5D, FSHB, SOX21, DIAPH2, MRPL4, GNB2, GADD45A, PRDM8, NR1H2, FRS3, KCNK7, P4HB, CCKBR, RPL14, FGF22, SNRPA,
PGAP2, SCAMP5, PGBD5, SLC6A3, STX11, RASAL1, MTDH, BIN2, SCRIB, VPS11, TMEM59L, ESD, PPDPF, SIGLEC5, PLEKHG6, FES, RAD23A, AVPR1B, SYPL1, TIMM44, TNFRSF10D, LILRB1, FFAR3, TACR3, AEN,
TGM3, AFG3L2, OR1A2, EPB41, C1orf115, SERPINB1, MRPL23, PNOC, B3GAT3, CARS2, DNAJC11, TCTN2, LGALS4, MYO16, IFNA7, VSNL1, COX5A, RNF123, CASR, MBOAT7, LDB2, GABBR2, PEBP1, TRAPPC9, SLC17A9,
EPN1, SLC2A9, BBC3, ZFAND3, TLR8, ADGRE3, AVP, LRPPRC, NCLN, ZNF507, CYP11A1, BEST2, GH1, OR7C1, CHRNA1, UGT2B28, GET1, CAVIN2, PRKACA, MDH2, CDT1, TM7SF3, TUBA8, DNM2, HPS1,
RIPPLY3, AAMP, ARHGEF16, LAX1, CD93, COPS7B, SCN3B, OR2S2, SLC17A3, RNF126P1, PRY, MC4R, HSPA2, POU5F1B, EDN1, DDX49, CFL1, GFOD2, GRM2, SLC7A4, THOP1, SCTR, NDUFA3, USP13, ARHGDIG,
KIF5A, SPDEF, GJD2, SLC6A12, HSD3B2, ADAP1, SERPINB10, DNASE1L3, MICAL1, NTS, PRPF19, USH1C, SCGB2A1, MYH8, GNAS, ASB6, ZFP36L1, MGST2, RUSC2, GPR3, ROBO4, SRY, DNAAF8, ECHDC2, CPSF1,
CLTB, S100A6, PMM1, RRP9, PARD3, CSF2RB, CCDC9, SLC7A1, BBOX1, THOC7, DMAC2, ZC3H7B, AOAH, HOXA3, PTDSS2, GAB2, CDC37, LTK, CD200, SNCB, PPP6R1, HMBS, AKR1B10, NDRG4, FCN1,
DGKQ, RAPGEF5, DISC1, LSM7, OR1D2, MRPL12, GAL3ST1, LAMP3, ATG3, KIR3DL3, CNTN2, EEF2, ATAD3A, ZFTRAF1, INCENP, SLC15A3, BOP1, RASSF7, RPS28, NPBWR2, GALNT3, TOR4A, MYBPH, MED9, MYH3,
RNF128, NUP133, MGAT3, TESMIN

Decreased expression (278):
ADAM12, RPS18, CDR1, AGGF1, PPIA, HMGN5, CETN3, MR1, MCCC2, BMPR1A, ELN, GNPDA1, POLG2, MRFAP1L1, RWDD2A, IBSP, EYA1, DNAJC12, PEX12, LRCH3, ODAM, RPS10, YEATS4, MATCAP2, ECM2,
TGFB3, SRD5A3, MAGEA11, DDX52, RPL32, IFT22, WIF1, COPZ2, CCN5, NIT1, DUSP2, PCOLCE2, RPGRIP1L, TMEM208, BACE2, TRIM38, CTSK, ZNF200, ANKH, TCEAL9, TRDMT1, TAB2, ZNF226, HOXA1, TWIST1,
CROT, CENPN, ZNF587, MMP2, GAS1, MAGEA1, SCARA3, ANGPTL2, ATP1A2, VPS72, RAB28, TPBG, FZD7, ZNF334, MAGEA3, MRTFB, PRDM13, MON1B, NEK9, PIK3R3, STAM2, CPD, S100A4, FZD3, PAGE1,
SDHAF3, ZNF112, NXT2, HDAC3, MED7, LRBA, BCL9, BBS7, FHOD1, GTF2H2B, CCDC181, KIAA0586, EDDM3A, COASY, WDCP, ITSN1, ZSCAN12, SKI, FOXC1, GHR, MMD, SLC4A7, MMP13, POGLUT2, DVL3,
ADAMTS2, NAT1, CCT6B, IFT70A, C17orf75, RPAP3, METTL18, MAGEA12, CLCC1, HMMR, IRF2, TMEM165, SAP30, EEF1AKMT3, GRIK2, TIMP4, GAD1, PDCD4, SEMG2, PRMT8, HOMER1, SPACA1, ZFYVE16, TRIP11, HOXC10,
NR2C2, QSER1, GOSR1, SGCB, THBS3, ZNF292, CD52, TMEM50B, GOLM1, WDR19, NIN, SETMAR, CCN4, KDM4D, C1RL, MRE11, FNTA, LANCL2, BET1, GLT8D2, ZNF248, TNFRSF9, INTS12, MAB21L1, FKBP14,
BDH2, PDZRN3, HLA-DMA, ETAA1, SLC7A6, MCUR1, MN1, RASA1, ZNF518A, CSAD, NSL1, CAMKMT, ZCCHC10, TNFAIP1, DCAF8, LPCAT3, TMEM184C, TRAF1, NUP214, KLHDC2, UPF3B, TAS2R10, FBLN1, DONSON, PRRX1,
CCDC186, PTPN13, ALG13, CRIP1, FGFR1, KLRC3, CFAP69, TMPRSS2, MREG, ZFP37, PHF14, PTGIS, ACSL1, ZC2HC1C, PMCH, ALDH18A1, DOCK1, SOD2, ROR2, VAMP4, RAN, ROPN1B, ELMO2, P4HA1, PSMB10,
BBS4, MSH3, PDE10A, TRAPPC11, MECP2, ACKR1, TUBB2B, IFI35, MEOX1, LRP1, ING2, IFT56, RAB29, DAAM2, HS3ST1, ARL3, TRPS1, PGAP1, SLC35E3, NRN1, EPM2A, KLHL20, GPR85, ARMCX6, PDK3,
CEP97, CASP6, CRIPT, TMEM267, DSG2, ZFP69B, FCF1, SLC38A6, MBIP, PYGO1, SLC35G2, PHF21A, RFWD3, LAGE3, TXNL4B, BTN3A2, DERL2, LOC155060, NHLRC2, MRPL20, S100A13, RCOR3, NEK1, TMEM135, PHOX2A,
SMIM2, LOX, GIN1, STAG3, HMG20A, CT62, PCMT1, SLC25A16, COL14A1, STEAP1, UBQLN2, TTC33, ASTN2, LRRC49, MSR1, SYCP1, TP63, CCPG1, PRKD1, TBC1D15, BRAF, PENK, SSX1, COMT, CFH,
GLT8D1, EGR2, COA1

Gene set: BRD-K77875023
